Organism: Rattus norvegicus
Source: Enrichr library DrugMatrix
Set type: genes differentially expressed in rat or human cells and tissues after a compound
Resource: https://ntp.niehs.nih.gov/drugmatrix/

Up-regulated or higher (347):
A2m Abhd14b Abhd2 Acox2 Adhfe1 Adi1 Adora3 Adtrp Aif1 Akap4 Alad Alas1 Alas2 Alb Aldh6a1 Amacr Amfr Anapc11 Ang Ankrd46 Apcs Apoa1 Apoa2 Apoc1 Apoe
Arf4 Arl1 As3mt Atp5f1c Atp5mc1 Atp5mc3 Atp5pb Atp5po Atp6v1c1 Atp6v1f Baat Bet1 Bkgd Bri3 Btf3 Bud31 Bzw1 C17h6orf62-ps1 C18h18orf32 C1galt1c1 C1h11orf98 C2 C4bpb C5h1orf50 C9
Ca3 Calm2 Cbr4 Ccl22 Ccl6 Ccs Cd302 Cd3d Cdc42 Cdc50a Cdo1 Cela1 Chmp5 Churc1 Cib2 Cideb Cisd1 Cks1b Cldn3 Clu Clybl Cnn3 Coa4 Comt Cope
Cops9 Copz1 Cox14 Cox7a2l Cox7b Cpn1 Cpq Cpt1a Cstb Ctsh Cul3 Cyb5a Cyp2a2 Cyp2c11 Cyp2c22 Cyp2e1 Cyp3a23-3a1 Cyp51 Cyp7a1 Dclre1a Ddx27 Depp1 Dgat2 Dhrs1 Dnajb9
Dpys Dus1l Dynll1 Eci3 Eef1b2 Eif2s1 Eif2s2 Eif3g Eif3h Emc3 Enpp2 Erlin1 Esd F10 Fabp7 Fahd1 Farsb Fbp1 Fech Fetub Fh Fkbp11 Fmc1 Fmo1 Fmo5
Fn3k Fth1 Gabarap Gbe1 Gc Gcgr Gch1 Gchfr Gemin6 Glul Glyatl2 Gne Gnmt Gnpnat1 Grpel1 Gspt1 Gtf2h5 Gucy1b2 Gys2 Haao Hacl1 Hadh Hao2 Herpud1 Higd2a
HIST1H4B Hmgcs1 Hmgn1 Hnrnpk Hprt1 Hsbp1 Hsd17b2 Hspa8 Hspb3 Hspe1 Hypk Ibsp Icam1 Idi1 Inmt Itih4 Jade1 Kcna2 Kdelr2 Khk Pnp Kmo Lage3 Lgals8 LOC679725
Lrp1 Lrrc42 Lyplal1 Manf Mat1a Mbl1 Mgat3 Mgst1 Mpc1 Mrpl11 Mrpl17 Mrpl18 Mrpl30 Mrpl41 Mrpl42 Mrpl43 Mrpl53 Mrps14 Mrps16 Mrps24 Mrps35 Msmo1 Mtarc2 Mtch2 Mterf4
Naxe Ndufa5 Ndufb11 Nit1 Nit2 Nme1 Nme3 Nr0b2 Oaf Pabir1 Pah Pbld1 Pcbp1 Pdcd6ip Perp Pfdn1 Pfkfb1 Pgcka1 Phpt1 Pigr Pip4p1 Pklr Plau Pold4 Pole4
Polr2g Polr2i Pon1 Ppp1ca Prdx1 Prdx2 Prdx4 Prkd3 Psma5 Psma6 Psmb2 Psmb3 Psmb4 Psmd6 Pttg1ip Pxmp2 Rab5if Rarres2 Rcl1 Retsat RGD1561181 Rida Rnase4 Rnaset2 Rnd2
Rnf10 Rnf181 Rnls Rpl10 Rpl10a Rpl12 Rpl18 Rpl29 Rpl32 Rpl35a Rps10 Rps11 Rps17 Rps19 Rps20 Rps3a Rps5 Rps6 Rps8 Rraga Rrbp1 S100a16 S100b Sar1b Scp2
Sdc2 Sdhb Sds Sec11a Sec22b Sec23b Selenof Selenoh Serpina7 Serpind1 Slc30a6 Slc38a3 Slc38a4 Smim26 Smim8 Snw1 Snx2 Sod1 Spp2 Ssna1 Ssr2 St3gal6 Stac3 Stap2 Stbd1
Stmp1 Sub1 SULT1C1 Sult2a1 Tacr1 Tarbp2 Tars1 Tbca Tceal8 Tcp1 Timm10 Timm8a1 Tm9sf2 Tmed10 Tmem126a Tmem176a Tmem205 Tmem218 Tmem50a Tnfsf12 Tram1 Trappc13 Tsc22d1 Tspan12 Ttc1
Ttn Txn1 Ube2f Ubl3 Ubl4a Ufsp2 Ugdh Ugp2 Upb1 Uqcc2 Uqcrh Urah Usp18 Usp5 Uxt Vdac3 Vps29 Vtn Washc3 Wfdc2 Yipf5 Yrdc

Down-regulated or lower (253):
Abcb11 Abcb6 Abcc6 Acaa1b Acaa2 Acad8 Acadl Acadm Acads Acadvl Acox1 Acp2 Acsl1 Acsl3 Acy1 Adh1c Adra1b Agl Agpat2 Ahcy Akr1a1 Akr1c14 Akr1d1 Akr7a3 Aldh3a2
Apoa5 Arf5 Asgr1 Atp5f1a Atp6ap2 Avpr1a Azgp1 Bckdhb Bmal1 C13h1orf115 C1qb C4bpa Canx Carhsp1 Cavin3 Cbs Ccdc47 Cdh17 Cdip1 Cebpa Ces1c Cfi Chchd3 Chka Chkb
Clec4f Clic2 Clk4 Clpx Cmbl Copb2 Cops6 Cox5a Cp Cpb2 Cpeb4 Crot Csad Csrp1 Cth Ctsc Cxcl1 Cxcl9 Cycs Cyp2c6 Cyp2f4 Cyp4f6 Ddx1 Decr1 Diaph1
Dnajc3 Dnase1l3 Dnpep Dohh Dpyd Dusp3 Dynlt3 Ebp Eef2 Ei24 Emc10 Ephx1 Ephx2 Erp29 Etfb Fabp1 Fads1 Fbxw5 Fgb Ftcd G0s2 Gadd45a Gars1 Gck Gda
Gdi2 Gjb1 Glod5 Gsta2 Gstm1 Gsta3 Gstt3 H1f0 Hadhb Hhex Hikeshi Hmga2 Hrg Hsd17b10 Hsd17b6 HSD3B Hspa5 Htra1 Igfbp3 Inhbe Insig2 Ip6k1 Itih3 Kdelr1 Kynu Lamp1
Ldha Ldhal1 Litaf LOC120101643 LOC302085 LOC685548 Lypla1 Mal2 Maob Map2k5 Mdh2 Mgat1 Mgat4b Mif Mogs Mrps33 Msrb1 Mst1 Myh9 Naxd Ndufs7 Nfe2l2 Ninj1 Nlgn2 Nme2
Notch2 Npc2 Nqo1 Nr1h3 Nr1h4 Nrep Nudt4 Os9 Osgin1 P4hb Pccb Pck1 Pdia3 Pdia4 Pecr Pgam1 Pgap6 Pgk1 Pgrmc1 Pgrmc2 Phb2 Phlda3 Pitpnb Pkdcc Plg
Pmpca Pmvk Pnrc1 Pon2 Ppp1r3c Psma1 Psmb10 Psmb7 Psmc1 Psmc2 Psme1 Psme2 Rab17 Rbm8a Rbp1 RGD1564906 RGD1565157 Rmnd5a Rnf8 Rpl39 Rpl6 Rpsa Rrp7a Samm50 Sdf2l1
Sdf4 Selenbp1 Selenoi Serpina10 Serpina3c Serpina3m Serpina3n Shmt2 Sigmar1 Slc16a1 Slc22a18 Slc22a7 Slc25a20 Slc25a30 Slc27a2 Slc38a2 Slpi Smad5 Smpd1 Sod2 Sparc Spon2 Sptbn1 Srd5a1 Srsf5
Stmn1 Sult1a1 Sult1e1 Sumo3 Swi5 Tagln2 Tent2 Tgm2 Tmbim6 Tmed2 Tmed7 Tmed9 Tmem14c Tprg1l Tpt1 Tsku Tst Tubb4b UGT1A6 Ugt2b15 Uqcrc2 Use1 Vdac2 Vkorc1 Vps51
Zfp36l1 Znrf1

Gene set: Clarithromycin-56 mg/kg in Water-Rat-Liver-3d
